Organism: Homo sapiens
Source: Harmonizome dataset Tahoe Therapeutics Tahoe 100M Perturbation Atlas
Set type: drug perturbation
Association: gene-drug perturbation associations by differential expression of gene following drug perturbation
Measurement: gene expression by RNA-seq

Increased expression (100):
- NDRG1 (N-myc downstream regulated 1)
- PABPC1 (poly(A) binding protein cytoplasmic 1)
- EZR (ezrin)
- FTH1 (ferritin heavy chain 1)
- RACK1 (receptor for activated C kinase 1)
- TXNRD1 (thioredoxin reductase 1)
- LOC102724023 (glutamine amidotransferase class 1 domain containing 3B)
- GCLC (glutamate-cysteine ligase catalytic subunit)
- FTL (ferritin light chain)
- B2M (beta-2-microglobulin)
- EEF2 (eukaryotic translation elongation factor 2)
- DSPP (dentin sialophosphoprotein)
- PLAUR (plasminogen activator, urokinase receptor)
- PPP1R15A (protein phosphatase 1 regulatory subunit 15A)
- VEGFA (vascular endothelial growth factor A)
- EPS8 (EGFR pathway substrate 8, signaling adaptor)
- LMO7 (LIM domain 7)
- CCNL1 (cyclin L1)
- ESYT2 (extended synaptotagmin 2)
- ITPKC (inositol-trisphosphate 3-kinase C)
- NAMPT (nicotinamide phosphoribosyltransferase)
- FNBP4 (formin binding protein 4)
- SERF2 (small EDRK-rich factor 2)
- GFPT1 (glutamine--fructose-6-phosphate transaminase 1)
- HSPD1 (heat shock protein family D (Hsp60) member 1)
- CSNK1A1 (casein kinase 1 alpha 1)
- MAL2 (mal, T cell differentiation protein 2)
- FOS (Fos proto-oncogene, AP-1 transcription factor subunit)
- KRT18 (keratin 18)
- FAM13A (family with sequence similarity 13 member A)
- ST14 (ST14 transmembrane serine protease matriptase)
- MUC13 (mucin 13, cell surface associated)
- FOSB (FosB proto-oncogene, AP-1 transcription factor subunit)
- ANXA1 (annexin A1)
- KLF6 (KLF transcription factor 6)
- SF3B1 (splicing factor 3b subunit 1)
- EREG (epiregulin)
- SLC25A5 (solute carrier family 25 member 5)
- RPL35A (ribosomal protein L35a)
- TNIP1 (TNFAIP3 interacting protein 1)
- OPTN (optineurin)
- KMT2E (lysine methyltransferase 2E (inactive))
- ARL5B (ARF like GTPase 5B)
- MACC1 (MET transcriptional regulator MACC1)
- RAB6A (RAB6A, member RAS oncogene family)
- FOXP1 (forkhead box P1)
- MYADM (myeloid associated differentiation marker)
- MXI1 (MAX interactor 1, dimerization protein)
- TNFRSF10B (TNF receptor superfamily member 10b)
- KPNB1 (karyopherin subunit beta 1)
- NFIB (nuclear factor I B)
- EIF1 (eukaryotic translation initiation factor 1)
- TPI1 (triosephosphate isomerase 1)
- RND3 (Rho family GTPase 3)
- CYP1B1 (cytochrome P450 family 1 subfamily B member 1)
- NUMA1 (nuclear mitotic apparatus protein 1)
- MKRN1 (makorin ring finger protein 1)
- TMED2 (transmembrane p24 trafficking protein 2)
- NFKBIZ (NFKB inhibitor zeta)
- AKAP12 (A-kinase anchoring protein 12)
- P4HA1 (prolyl 4-hydroxylase subunit alpha 1)
- TMC5 (transmembrane channel like 5)
- DDIT4 (DNA damage inducible transcript 4)
- FN1 (fibronectin 1)
- HNRNPA1 (heterogeneous nuclear ribonucleoprotein A1)
- PCCA (propionyl-CoA carboxylase subunit alpha)
- SMURF1 (SMAD specific E3 ubiquitin protein ligase 1)
- PDE4D (phosphodiesterase 4D)
- TM4SF4 (transmembrane 4 L six family member 4)
- NUP58 (nucleoporin 58)
- RBPJ (recombination signal binding protein for immunoglobulin kappa J region)
- STAG2 (STAG2 cohesin complex component)
- GPBP1 (GC-rich promoter binding protein 1)
- PELI1 (pellino E3 ubiquitin protein ligase 1)
- RPL3 (ribosomal protein L3)
- DSTN (destrin, actin depolymerizing factor)
- TAX1BP1 (Tax1 binding protein 1)
- NFE2L1 (NFE2 like bZIP transcription factor 1)
- SLK (STE20 like kinase)
- TMBIM6 (transmembrane BAX inhibitor motif containing 6)
- JMJD1C (jumonji domain containing 1C)
- YBX3 (Y-box binding protein 3)
- TMSB4X (thymosin beta 4 X-linked)
- ITSN2 (intersectin 2)
- AFF1 (ALF transcription elongation factor 1)
- SPATS2L (spermatogenesis associated serine rich 2 like)
- CLMN (calmin)
- GOLGA2 (golgin A2)
- PJA2 (praja ring finger ubiquitin ligase 2)
- RMND5A (required for meiotic nuclear division 5 homolog A)
- WEE1 (WEE1 G2 checkpoint kinase)
- RALGPS2 (Ral GEF with PH domain and SH3 binding motif 2)
- JMY (junction mediating and regulatory protein, p53 cofactor)
- TARS1 (threonyl-tRNA synthetase 1)
- PTPN12 (protein tyrosine phosphatase non-receptor type 12)
- HKDC1 (hexokinase domain containing 1)
- SRRM2 (serine/arginine repetitive matrix 2)
- NCKAP1 (NCK associated protein 1)
- HSPA8 (heat shock protein family A (Hsp70) member 8)
- CGN (cingulin)

Decreased expression (100):
- HSP90B1 (heat shock protein 90 beta family member 1)
- AHNAK (AHNAK nucleoprotein)
- UBC (ubiquitin C)
- PDIA4 (protein disulfide isomerase family A member 4)
- HSPA5 (heat shock protein family A (Hsp70) member 5)
- RPS27A (ribosomal protein S27a)
- SMAD3 (SMAD family member 3)
- ACTN4 (actinin alpha 4)
- CYP3A5 (cytochrome P450 family 3 subfamily A member 5)
- ZSWIM6 (zinc finger SWIM-type containing 6)
- PTMA (prothymosin alpha)
- ADARB1 (adenosine deaminase RNA specific B1)
- KRT8 (keratin 8)
- GAPDH (glyceraldehyde-3-phosphate dehydrogenase)
- EXT1 (exostosin glycosyltransferase 1)
- PDIA3 (protein disulfide isomerase family A member 3)
- INTS6 (integrator complex subunit 6)
- FNDC3B (fibronectin type III domain containing 3B)
- TMSB10 (thymosin beta 10)
- CTNNA1 (catenin alpha 1)
- ASPH (aspartate beta-hydroxylase)
- GMDS (GDP-mannose 4,6-dehydratase)
- CTNND1 (catenin delta 1)
- RAD21 (RAD21 cohesin complex component)
- IMMP2L (inner mitochondrial membrane peptidase subunit 2)
- RPS24 (ribosomal protein S24)
- LAMA4 (laminin subunit alpha 4)
- RPL23 (ribosomal protein L23)
- ATAD2 (ATPase family AAA domain containing 2)
- RPL28 (ribosomal protein L28)
- CD55 (CD55 molecule (Cromer blood group))
- VCL (vinculin)
- TRAPPC9 (trafficking protein particle complex subunit 9)
- RPLP2 (ribosomal protein lateral stalk subunit P2)
- ST3GAL1 (ST3 beta-galactoside alpha-2,3-sialyltransferase 1)
- NPM1 (nucleophosmin 1)
- RPS8 (ribosomal protein S8)
- GCNT3 (glucosaminyl (N-acetyl) transferase 3, mucin type)
- ENO1 (enolase 1)
- P4HB (prolyl 4-hydroxylase subunit beta)
- SLC45A4 (solute carrier family 45 member 4)
- RPS5 (ribosomal protein S5)
- SAMD12 (sterile alpha motif domain containing 12)
- RPS16 (ribosomal protein S16)
- ANXA2 (annexin A2)
- TPT1 (tumor protein, translationally-controlled 1)
- NUFIP2 (nuclear FMR1 interacting protein 2)
- ANKRD11 (ankyrin repeat domain 11)
- VMP1 (vacuole membrane protein 1)
- ACTG1 (actin gamma 1)
- TOP1 (DNA topoisomerase I)
- SDCBP (syndecan binding protein)
- MYO1E (myosin IE)
- STAU1 (staufen double-stranded RNA binding protein 1)
- ABTB2 (ankyrin repeat and BTB domain containing 2)
- FAT1 (FAT atypical cadherin 1)
- CTBP2 (C-terminal binding protein 2)
- ARHGAP32 (Rho GTPase activating protein 32)
- RPLP1 (ribosomal protein lateral stalk subunit P1)
- WASF2 (WASP family member 2)
- MBNL1 (muscleblind like splicing regulator 1)
- RPS11 (ribosomal protein S11)
- MCL1 (MCL1 apoptosis regulator, BCL2 family member)
- AGAP1 (ArfGAP with GTPase domain, ankyrin repeat and PH domain 1)
- AGR2 (anterior gradient 2, protein disulphide isomerase family member)
- DNAJC3 (DnaJ heat shock protein family (Hsp40) member C3)
- CYRIB (CYFIP related Rac1 interactor B)
- PCBP2 (poly(rC) binding protein 2)
- ZMYM2 (zinc finger MYM-type containing 2)
- PTK2 (protein tyrosine kinase 2)
- TM9SF3 (transmembrane 9 superfamily member 3)
- PAN3 (poly(A) specific ribonuclease subunit PAN3)
- ASNS (asparagine synthetase (glutamine-hydrolyzing))
- PRKN (parkin RBR E3 ubiquitin protein ligase)
- SPTAN1 (spectrin alpha, non-erythrocytic 1)
- ATP2A2 (ATPase sarcoplasmic/endoplasmic reticulum Ca2+ transporting 2)
- CCSER1 (coiled-coil serine rich protein 1)
- OGA (O-GlcNAcase)
- ARL6IP1 (ARL6 interacting reticulophagy regulator 1)
- SLC38A2 (solute carrier family 38 member 2)
- PLK2 (polo like kinase 2)
- ZBTB20 (zinc finger and BTB domain containing 20)
- ZNF207 (zinc finger protein 207)
- CANX (calnexin)
- RTN3 (reticulon 3)
- CAPN8 (calpain 8)
- POF1B (POF1B actin binding protein)
- PRKCA (protein kinase C alpha)
- NUP98 (nucleoporin 98 and 96 precursor)
- ARIH1 (ariadne RBR E3 ubiquitin protein ligase 1)
- SLC7A11 (solute carrier family 7 member 11)
- RPL21 (ribosomal protein L21)
- PLOD2 (procollagen-lysine,2-oxoglutarate 5-dioxygenase 2)
- SEMA4B (semaphorin 4B)
- PRELID2 (PRELI domain containing 2)
- RABGEF1 (RAB guanine nucleotide exchange factor 1)
- PDLIM5 (PDZ and LIM domain 5)
- HIVEP2 (HIVEP zinc finger 2)
- SBF2 (SET binding factor 2)
- CEMIP2 (cell migration inducing hyaluronidase 2)

Gene set: Citalopram (hydrobromide)_HT-29
Citalopram (hydrobromide) perturbation in HT-29 cell line (Tahoe Therapeutics)
